GSE232836 2 V 6 MORPHINE MOUSE
Mus musculus, Enrichr library RummaGEO DrugPerturbations 2025

Study: GSE232836
Set type: genes differentially expressed after treatment with a drug or compound
Resource: https://rummageo.com/

Up-regulated or higher (1072):
Vwa3a, Atp7b, ZNF597, Rilp, Cd109, Tsc1, Cwf19l2, Epg5, Rev1, Pfkfb2, Tsc22d2, Epc1, Celsr3, Ddx50, Brip1, Pde6b, Sun1, Phka2, Clic3, Kdm4a, Gtse1, ZNF646, Arrdc2, Plaa, Klf9,
Ovgp1, Tma16, Bcl2l1, Baz2a, Gan, Zbtb43, Mbtd1, Tgfbr3, Vps4b, Ash1l, Plekhs1, Pkd1, Map3k6, Orai2, Otud7a, Fam13a, Iws1, Ngly1, Prrc2c, Kcng3, Pard3, Nup160, Blm, Nktr, Intu,
Smim36, Traf3ip2, Aqp9, Rbm7, Erbb4, Zcchc9, Tlr7, Got1l1, Tead1, Tpp2, Ldb1, Hnrnpll, Tada2b, Haus6, Kmt2c, Xylb, Whamm, Lbr, Aldh6a1, Cpeb3, Tbk1, Pwp1, Ptbp2, Eaf1, Sec24a,
Traf7, Syne4, Lmln, Irs2, Cry2, Top3a, Snx30, Prpf38a, Tppp3, Wee1, Sec24d, Lyrm9, Zfyve26, Pcf11, Per1, Lrr1, Itk, Lifr, Spaca6, Heca, Gnl3, Srcap, Slco4a1, Gramd1c, Armcx4,
Lnpep, Nrg3, Surf6, ZNF248, Vwf, Col25a1, Smad5, Prodh, Ggnbp2, Mtf2, Paqr3, Prdm11, Slc25a28, Atrx, Fnip1, Tedc1, Dclk1, Yipf6, Cbl, Srsf5, ZNF251, Otud4, Spg7, Cnot6l, Kdm2a,
Tnk2, Fkbp5, Col5a3, Afdn, Cdkl4, Pfas, Map3k2, Trim2, Mga, Itih5, Usf3, Foxred2, Ap2a2, Adnp, Ccdc40, Taf9, Cramp1, Rtl3, Usp36, YAE1, Aire, Mthfd1l, Brpf1, Chrd, Stpg4,
Rhou, Mfsd2a, Pdcd10, Ppp2r5b, Ammecr1l, Rnf34, Ankib1, Vsig10l, Obi1, Rnasel, Edc4, Nup153, ZNF605, Rev3l, Cfap251, Utp15, Pcnx1, Atp10a, Glp2r, Klhl11, Pink1, Atad5, Cep76, Fryl, Ptx4,
Prelid3a, Brf1, Sap30, Asxl1, Xkr4, Efcab5, Zbtb33, Mrtfa, Ubn1, Nup98, Nmu, Lig4, Cry1, Cfb, Pias2, Rdh10, Dnajb4, Phf14, Nup93, Zfand4, Cpne1, Eloa, Seh1l, Sema5a, Cdc42bpb,
Nexmif, Zfp46, Rlf, Emc8, Ppargc1b, Dse, Szt2, Ndst1, Fmn1, Wnk2, Pcgf3, Rnmt, Fbxl20, Igfbp3, Vps33a, Xpa, Adipor2, Cpsf6, Col12a1, Casp8ap2, Dennd5b, ZNF25, Apol6, Csmd3, Abca1,
Ccnt1, Mlxip, DYNLT2, Epb41l4b, Suv39h1, B3galnt2, Kmt2a, Senp5, Fzd4, Zbtb41, Htr3a, Dennd4c, Rasd1, Plat, Pcnt, Garnl3, Maff, Ddx19b, Hells, Nup88, Xpo6, Wnt3, Ccl25, Rc3h2, Sgcb,
Cnot1, Spsb1, Mtmr2, Rnft1, Gnaq, Riok3, Togaram2, Cep350, Mars2, Id3, Gucy1a2, Ddc, Rnf38, Ralgps1, Tinf2, Slc7a14, Ciart, Tomm20, Kdm5a, Cacna1e, Cdhr3, Stox2, Ccdc6, Farp1, Stx17,
Usp38, Trafd1, Mgll, Tollip, Cwc25, Sat2, Pde4d, Gnl2, Exosc1, Vcan, Cacna1b, Lrrcc1, Thap3, Insr, Adcy9, Scel, Upf3b, Adgrv1, Akirin1, Trub1, Jmjd4, Hipk1, Ca9, Rerg, Ikzf2,
Wipf3, Atf7ip, Scyl3, Prepl, Klc3, Phf20l1, Rfwd3, Ncapd3, Clcn3, Ercc5, Ubr2, Phf20, Igbp1, Crkl, Slc7a1, Fut7, Synm, Smc3, Wdr43, Brd3, Sdk2, Bltp3b, Amer2, Dcaf13, Tmem52,
Col23a1, B4galnt4, Tfrc, Aloxe3, Mri1, Ctns, Trio, Ehmt1, Irs1, Rtca, Ercc8, Lias, Proser1, Mnt, Fbxl18, Mcl1, ZNF282, Plxna2, Grpel2, Prpf40a, Ksr1, Pcyox1, Fubp3, Rnf39, Synpo2l,
Zfp740, Wdr26, Pik3r3, Tmem245, Prickle2, Ubr5, Arhgap28, Il1r1, Ppfia1, Flnb, Helq, Gse1, Ell, Zfp2, Siah2, Ube4a, Wnt10b, Atxn7, Ss18l1, Nfat5, Dcaf10, Lrp6, Rps6kb1, Ect2l, Focad,
Ercc4, Tatdn2, Pclo, Dcp2, Ankrd16, Mknk2, Plcl1, Zswim8, Sbno2, Mynn, Hinfp, Cldn1, Fzd1, Fosb, Dcst2, Sgpp1, Meis3, Usp12, Trim39, Flvcr1, Zfp629, Asb14, Zkscan8, Trim35, Kmt2b,
Mtus2, Hecw2, Atad2b, Cpeb1, Mbd1, Pcm1, Get4, Actr5, Nfyb, Usp53, Pidd1, Nol6, Synj1, Mtf1, Rhebl1, Arhgef37, Setx, Ism1, Rin2, Rcor3, Braf, Dnajc25, Arfgef3, Rnf207, Zfp865, Pkmyt1,
Spink8, Shh, Gtf2ird1, Ap1g2, Dab1, Epc2, Csmd1, Spen, Dmxl2, Zdhhc21, Plin4, Fbxo21, Mbd4, Setd1b, Homez, Igdcc3, Slc26a6, Erln, Ppp4r3a, Rbm25, Akap8, Trim67, Tnfrsf18, Ankrd13a, Ptpn14,
Trip12, Neb, Rufy2, Wdr81, Kctd13, Xab2, Llgl2, Rec114, Zfp512b, Bptf, Purb, Ndor1, Aff1, Rab4a, Mast4, Gigyf1, Tet2, Fgfr3, Cdc27, Map1b, Errfi1, Trmt6, Rprd2, Ddx3x, Wdr49,
Rbm27, Capn5, Hapstr1, Garin5a, Spty2d1, Pex26, Klf15, Dgkg, Chfr, Ddx46, Arhgap26, Kdm6b, Mamdc4, Spns2, Exoc2, Trub2, Cacna1d, Ush1g, Ecrg4, Srsf3, Birc6, Mrnip, Nfrkb, Slc7a6, Nap1l2,
Ighmbp2, Pan2, Ttll8, Arnt2, Dnajc10, Skic3, Bltp3a, Arl5b, P2rx6, Acr, Thra, Tspoap1, Tfdp2, Map3k21, Alg10, Grin2a, Tnik, Tapt1, Baz2b, Ada, Casp7, Syt14, Zfp287, Dennd4a, Gle1,
Ppp4r3b, Cldn3, Scaf8, Hcfc1, Pard3b, Pla2g3, Gxylt1, Zzz3, Dclre1b, Ccdc60, Map3k9, Morc3, Ppip5k2, Ddias, Camk1g, Ankrd61, Mphosph9, Dhx33, Srgap2, Fgd4, Mpp7, Lrp8, Nup188, Smcr8, Kirrel2,
Pdpr, Stx3, Nufip2, Cttnbp2nl, Rc3h1, Nop14, Frmd6, Abcc4, Eml2, Asxl2, Ankhd1, Wdr19, Syne1, Iqck, Spata6l, Zbtb44, Rrp8, Med17, Tanc2, Slc12a7, Smyd3, Uvssa, Pcsk7, Glis3, Parn,
ZNF777, Fbxo15, Zfp281, Usp34, Ubxn7, Dnah17, Sec16a, Pdzd2, Myo15b, Fhad1, Fpgs, Plekhf1, Pcsk4, Osbpl11, Pde6h, Csrnp2, Zfp354c, Ttll13, Brme1, Dcaf7, Mecp2, Il20rb, Dock7, Tnpo1, Slc9a7,
Polr2a, Tdrd5, Avl9, Prc1, Eomes, Pias1, Ambra1, Spmip7, Ikzf5, Chrnb1, Csrnp1, Trim33, Slc35f3, Nr4a1, Tenm3, Acsl3, Sf3b1, Alkbh1, Il2rb, Thnsl2, Bcl10, N4bp2l1, Net1, Son, Alkbh3,
Dis3, Scnn1a, Pdk4, Smc6, Fam91a1, Mtfr1, Tubgcp2, Ern1, Nedd9, Cul4a, Tnrc6b, Gli2, Cdc73, Usp24, Pmepa1, Pla1a, Etv3, Cep170, Nanos3, Ppp1r2, Lss, Chic1, Zbtb25, Pex11g, Agbl4,
Myo5a, Slc8a1, Pank3, Zbtb38, Fry, Etnppl, Atp2c2, Slit3, Slf2, Nup107, Ttc28, Dnhd1, Uggt2, Zscan21, Srsf2, Ep400, Adamts3, Lonrf3, Tekt4, Nfkbiz, Atg2b, Prpf4b, Samd8, Zfp598, Tulp4,
Mdm2, Arhgef10l, Dmxl1, Xpc, Col19a1, Plcd3, Tnrc6c, Ankrd33b, Kdsr, Sox11, Pdss1, Cmtm4, Zbtb37, Usp42, Tacc3, Ston1, Tfcp2l1, Muc2, Fam135b, Lyst, Hacd2, Phf8, Atp6v1e2, Arhgef33, Cirbp,
Mtmr1, Cercam, Snapc4, Rictor, Wdr37, Ogt, Sdk1, Ahctf1, Srrm4, Apaf1, Cdkl3, Rere, Dcun1d4, Rbm3, Nbea, Rbfox2, Trp53inp1, Slc26a8, Rabgap1l, Ercc6, Fkbp10, Fscn2, Il16, Peli1, Ttll4,
Ccna2, Dcaf5, Ntrk2, ZNF408, Cfap92, Cds2, Rgsl1, Col6a1, Tcerg1, Fan1, Arhgef18, Atp11b, Usp51, Pole3, Pla2g4e, Tmed8, Ythdc1, Zkscan2, Abl2, Ccdc57, Phf7, Zkscan1, Smarcad1, Scaf11, Zfp316,
Guf1, Arhgef28, Cfap44, Tiparp, Tbc1d24, Meaf6, Fbxo33, Arhgef3, Cdan1, Krabd3, Grk3, Dapk1, Hook1, Coq10b, Cers6, Stk35, Tfr2, Zfp318, Pkp2, Lats1, Cemip2, Dnai7, Cep104, Cfap54, Midn,
Tub, Ddx42, Ndst2, Nr2c2, Rbm33, Wdfy3, Pcgf2, Nrip1, Dnah10, Cacnb2, Phc3, Marchf6, Hif3a, Insl6, Lca5, Mysm1, Kif1b, Cpb2, Cwc27, Clk4, Pura, Tnfsf13b, Frs2, Map2k7, Rad18,
Shprh, Chkb, Chic2, Med12, Cdh19, Bcl2l13, Cacna1c, Brd1, Klf13, Lrp1b, MORC2, Ttll6, Notch2, Sdad1, Xrn1, Slc35g1, Ing3, Igf1r, Taf1d, ZNF454, Itgad, Mycbp2, Scai, Hkdc1, Cntrl,
Skp2, Cpm, Ptpdc1, Klhl7, ZNF483, Pcolce2, Tmf1, Wdr33, Nt5c2, Srrm1, Spring1, Nup54, Unkl, Lrrc58, Tiam1, Tet1, Arih2, Senp1, Cep43, Wwox, Ippk, Fam76b, Tex9, Rgp1, Gna13,
Akap11, Pik3c2a, Il1rap, Inpp5k, Arhgap21, Camsap2, Tet3, Map9, Acvr2b, Ap4e1, Aim2, Vezf1, Plekha1, Lima1, Sgk1, Cdc20, Slc41a1, Adam9, Cracdl, Sdcbp2, Nsd1, Fosl2, Acsm3, Trpm7, Fstl4,
Slc25a32, Dpy19l2, EIF2S3, Fcrla, Slc16a10, Dbndd2, Dido1, Pou2f1, Rft1, Fbxo38, Vps13d, Mau2, Smarca5, Ptpn11, Edc3, Rtf1, Dhx15, Ets2, Atp11a, Sik1, Faxc, Zfp667, Jade2, Dicer1, Sult1a1,
Otulin, Herc2, Galc, Rfx5, Tmod2, Pikfyve, Dusp5, Slc6a6, Mef2d, Stard5, Fmo2, Gabrr2, Fen1, Hhipl1, Ssx2ip, Lcor, Atxn1l, Tut4, Vps54, Tmem165, Armcx5, Nom1, Tmtc3, Ttc39b, Bltp1,
Kmt5b, Zbtb16, Gopc, Ubr3, Dchs1, Tarbp1, Cpeb2, Cd2ap, Iffo2, Mctp1, Setd1a, Tnip2, Slk, Strn4, Tmem8b, Tcf12, ZNF606, Sgip1, Drc8, Relch, Ezr, Zfp112, Ccsap, Nav1, Zdhhc4,
Fndc3a, Vcpip1, Slc11a2, Ep300, Fhip2a, Jhy, Atp2b4, Sdc4, Mitd1, Usp16, Zgrf1, Ccdc47, Plekha7, Hsf5, Taf1, Usp3, Lacc1, Chd3, Gpatch2l, Mlh1, Nfx1, Pip5k1a, Zc3h6, Nt5e, Gpalpp1,
Mrc1, Clmn, Brd2, Cdh16, Mertk, Prdm2, Slc2a4, Mycl, Rsad1, Cct6b, Fam107a, Emilin2, Islr2, Dnah9, Kcne4, Slc36a4, Cdkn1a, Spag9, Grik3, Dcun1d3, Bmp1, Zfp335, Ddx21, Slc10a6, Mthfr,
Dzank1, Atxn7l2, Luc7l2, Fancm, Herc1, Acap2, Pkia, Usp7, Rcbtb1, Tgs1, Ipo9, Cdkl5, Pak3, ZNF292, Rtp1, Adamts20, Greb1l, Pnpla2, Smc5, Cstf3, Zscan29, Slc24a4, Pofut1, Fam169a, Hemk1,
Cert1, Acox3, Mideas, Cbx7, Susd6, Zfp687, Rapgef1, Dcaf1, Ctdspl2, Ccdc50, Zc3h12c, Dmd, Dock9, Acacb, Trim23, Spata31f3, Zbtb49, Cep295, Khdc4, Dpysl4, Tnrc6a, Dnah14, Plcxd3, Abhd15, Kazn,
Pnn, Atm, Nmt1, Ccl17, Bclaf1, Entpd7, Stxbp5l, Clk1, Eny2, Nlrp6, Ankrd12, Csgalnact2, Tbcel, Cdt1, Lars2, Mov10, Gtf3c4, Cpe, Cdk13, Eppk1, Krt73

Down-regulated or lower (1247):
4833439L19Rik, Aamdc, Aatk, Abcb8, Abcd4, Abcf1, Abhd3, Acadm, Aco2, Acsbg1, Acsf2, Acss1, Acss2, Actl6b, Actr1a, Adamts12, Adamts4, Adamtsl4, Adck1, Adcy4, Adgrl4, Adipor1, Adora2a, Adora2b, Adprm,
Afg1l, Aggf1, Agk, Agpat1, Agpat4, Ahsa1, Aif1, Aif1l, Aifm1, Ak2, Akap1, Akr1b1, Akr1e1, Akr7a5, Akt2, Alad, Alcam, Aldh2, Aldh7a1, Alg9, Alox12, Alpl, Als2, Amz2, Anapc11,
Anapc13, Anapc16, Anapc2, Angptl6, Ankk1, Ankrd34a, Ankrd40, Ankrd63, Anp32a, Anp32b, Anpep, Anxa5, Anxa6, Ap1m1, Ap3b1, Ap3b2, Apln, Aplp1, Aqp4, Aqr, Arap3, Arhgap33, Arhgdia, Arhgef19, Arl3,
Arl6ip5, Arln, Armcx6, Arpc1b, Arpin, Asphd1, Asrgl1, Atat1, Atf5, Atf6b, Atox1, Atp2c1, Atp5f1d, Atp5f1e, Atp5if1, Atp5mc1, Atp5me, Atp5mf, Atp5pd, Atp6v0a2, Atp6v0b, Atp6v1f, Atpsckmt, Aurkaip1, B2m,
B3galt6, B4galt2, B4galt4, Babam1, Bag1, Banf1, Bbip1, Bbs12, Bcap31, Bcas1, Bcas3, Bcat2, Bckdk, Bcl11b, Bco2, Bcs1l, Bfsp2, Bin2, Bloc1s1, Bmerb1, BOLA2B, Bpgm, Brinp3, Bsg, Btbd17,
Btd, Bud23, C1qa, C1qb, C1qc, C1qtnf4, C2cd5, Ca11, Ca2, Ca4, Ca5a, Ca8, Calm3, Calr, Caly, Capns1, Caprin1, Capzb, Caskin2, Cav1, Cavin3, Cbx1, Ccdc181, Ccdc190, Ccdc22,
Ccdc66, Ccdc85c, Ccdc97, Ccnq, Cd151, Cd180, Cd248, Cd320, Cd34, Cd53, Cd63, Cd81, Cd82, Cd93, Cd99l2, Cdc37, Cdc42ep1, Cdc42ep2, Cdh20, Cdh5, Cdin1, Cdk2ap1, Cdk2ap2, Cep19, Cept1,
Cfdp1, Chchd10, Chchd2, Chchd3, Chchd5, Chchd6, Chid1, Chmp3, Chmp5, Chst10, Chst2, Chtf8, Ciao1, Cideb, Cinp, Cisd1, Ckb, CKMT1B, Clasp2, Cldn10, Cldn5, Clec1b, Clic4, Clpb, Clptm1,
Clptm1l, Clta, Clu, Cmtm5, Cmtm7, Cnih2, Cnn2, Cnot2, Cnpy3, Cnpy4, Coa3, Coa6, Cog1, Cog4, Cog7, Commd1, Commd10, Comt, Cops7a, Copz1, Coq2, Coq4, Coro2b, Cox14, Cox6b1,
Cpt1a, Cr1l, Crat, Creld1, Crlf2, Cryab, Crybb1, Cryzl1, Csf1r, Csf3r, Cspg4, Cspg5, Csrp1, Ctdnep1, Ctdsp1, Cth, Ctnna1, Ctnnbl1, Ctr9, Ctsa, Ctsd, Ctss, Ctsz, Ctxnd1, Cx3cl1,
Cx3cr1, Cxxc4, Cyb561a3, Cyb561d2, Cyb5r1, Cyyr1, D2hgdh, Dad1, Dalrd3, Dapk3, Dbn1, Dbnl, Dcn, Dctn3, Dcun1d2, Ddah1, Ddost, Decr1, Dennd5a, Des, Desi1, Dhcr7, Dhrs13, Dhx29, Dimt1,
Dlg1, Dmtn, Dnaaf9, Dnai4, Dnaja3, Dnajb2, Dnajc24, Dnajc30, Dnase1, Dnlz, Dnpep, Doc2b, Dock5, Dok5, Dop1b, Dpp9, Drosha, Dtx3, Dus2, Dusp26, Dynll1, Dynll2, Dynlrb1, Ebp, Echs1,
Ecscr, Edf1, Eef1a2, Eef1akmt1, Eef1g, Eef2, Eeig1, Eepd1, Egfl7, Eif3b, Eif5a, Elapor1, Elavl3, Elob, Elovl1, Elovl5, Elovl6, Elp5, Emc10, Emc3, Emcn, Eml1, Emp2, Eng, Eno2,
Enoph1, Enox1, Enpp1, Enpp2, Entpd1, Entpd3, Epb41l1, Epdr1, Ephx2, Ephx3, Epn2, Eps8l2, Erbb3, Ermn, Erp29, Esam, Etfa, Etfb, Ets1, Etv4, Evi2a, Evl, Exd2, Exoc3, Exoc7,
F11r, Fa2h, Faap20, Fabp7, Fads1, Fads2, Fam114a2, Fam120b, Fam151a, Fam161b, Fam162a, Fam163a, Fam171a2, Fam20a, Fam20c, Fam222a, Fam43b, Fam8a1, Fancc, Fbxl2, Fbxw4, Fbxw5, Fcer1g, Fcgrt, Fcrl2,
Fer, Fer1l5, Fermt2, Fez2, Fgf11, Fgfr2, Fgfrl1, Filip1, Fjx1, Fkbp2, Fkbp8, Fkbp9, Flad1, Flt1, Flt4, Fn3k, Folh1, Frmd8, Fsd1, Fundc1, Fut8, Fxyd1, G3bp2, Gab1, Gabarap,
Gabarapl1, Gabbr1, Gabra2, Gabrd, Gal3st1, Galnt18, Galnt4, Gamt, Ganab, Gap43, Gatb, Gatm, Gbf1, Gemin8, Gfra4, Gga1, Ggcx, Ghitm, Gid4, Gipc3, Gjb1, Gjc2, Gjc3, Gldc, Glmp,
Glo1, Gltp, Gmpr2, Gna12, Gnal, Gnao1, Gnb2, Gng11, Gngt2, Golga7, Gorasp1, Gp9, Gphr, Gpr17, Gpr37, Gpr37l1, Gpr84, Gps1, Gpx1, Gramd2b, Grem2, Grhl3, Grin2c, Grk5, Grm3,
Grm4, Gskip, Gtf2e1, Gtf2i, Guk1, Gypc, Gzmm, H1f10, H1f2, H2ac25, H2az2, Hacd3, Hadha, Haghl, Hcfc1r1, Hck, Hcls1, Hdac11, Hdac6, Hddc3, Hdlbp, Hebp1, Hexa, Hexb, Hibadh,
Higd2a, Hikeshi, Hilpda, Hip1r, Hipk4, Hk3, Hltf, Hmces, Hmg20a, Hmg20b, Hnrnpa1, Hnrnpa2b1, Hnrnpc, Hnrnph1, Hnrnph3, Hras, Hsd17b12, Hsd17b4, Hsd17b8, Hsdl2, Hsp90b1, Hspa12b, Hspa4, Hspb7, Hspg2,
Hsph1, Htr1d, Iba57, Ift172, Ift20, Ift22, Ift80, Iftap, Imp3, Igfbp7, Igip, Igsf8, Il18, Il2rg, Il33, Ilf2, Impdh1, Inf2, Ino80e, Inppl1, Insc, Ints10, Ints3, Ints4, Irak2,
Irf3, Irx1, Isca2, Isg15, Isyna1, Itga9, Itgam, Itgb4, Itgb5, Itm2a, Jam2, Jam3, Jkamp, Josd2, Jph4, Jsrp1, Jup, Katnal2, Kcne5, Kcnj12, Kcnj8, Kcnk13, Kcnu1, Kctd21, Kctd8,
Kdelr3, Kdg4, Khdrbs1, Kif13b, Kif1c, Mpp1, Kirrel3, Klhl5, Klhl6, Klk8, Kmt5a, L1cam, Lag3, Lamp1, Lamtor1, Lamtor2, Lamtor4, Lamtor5, Lap3, Laptm5, Lasp1, Layn, Ldah, Ldha, Leng9,
Leprot, Leprotl1, Lgi4, Lgr4, Lhpp, Limk2, Lims2, Lin7b, Litaf, Lix1, Lman2l, Lmf1, Lmo1, Lmo4, Lonp2, Loxl1, Lpar1, Lpcat2, Lrfn5, Lrp10, Lrp3, Lrp4, Lrrc24, Lrrc4b, Lrrk2,
Lsm14b, Lxn, Ly86, Lyn, Lypd1, Lyrm4, Lztr1, Fez1, Macc1, Magt1, Man1c1, Man2b2, Map10, Map2k2, Map4, Map4k4, Map6d1, Mapk3, Mapk8ip1, Mapre3, Marchf4, Marchf8, Mars1, Maz, Mbd3,
Mcam, Mcu, Mea1, Med14, Med28, Megf11, Megf8, Metrn, Mettl16, Mettl3, Mettl9, Mfge8, Mgme1, Micall1, Mid1ip1, Mien1, Mip, Mkrn1, Mlc1, Mlec, Mmaa, Mmd2, Mmp15, Mmrn2, Mocs2,
Mog, Mgat1, Mok, Moxd1, Mpnd, Mpst, Mrpl12, Mrpl14, Mrpl24, Mrpl27, Mrpl36, Mrpl40, Mrpl46, Mrpl55, Mrps12, Mrps14, Mrps21, Mrps25, Mrps33, Mrrf, Msn, Msrb2, Mt3, Mag, Mtch1,
Mtcl3, Mtln, Mtrex, Mtss2, Mtus1, Mx1, Myadml2, Mydgf, Myg1, Myh13, Myh7, Myh7b, Myl3, Myl6, Myo1d, Myo6, Myom3, Myorg, Mypop, Naa38, Naa60, Nacad, Napa, Nat14, Nat9,
Naxd, Nbas, Ncam1, Ncan, Ncbp2, Ncln, Ncs1, Ndrg1, Ndrg4, Ndufa1, Ndufa10, Ndufa12, Ndufa13, Ndufa7, Ndufa8, Ndufaf2, Ndufaf3, Ndufaf5, Ndufaf8, Ndufb10, Ndufb2, Ndufb3, Ndufb7, Ndufc1, Ndufs5,
Ndufs6, Ndufs8, Nedd8, Nes, Nfya, Nherf1, Niban2, Nicol1, Nid1, Ninj2, Nit1, Nkd1, Nkiras2, Nkx3-1, Nnt, Noc2l, Npc2, Npepps, Cnp, Npy, Nsdhl, Nsfl1c, Nt5c3b, Nubp1, Nudt2,
Nudt3, Oat, Oga, Olfml1, Olfml3, Olig1, Olig2, Opalin, Orai1, Osgep, Ost4, Ostf1, Otud5, Oxct1, Oxnad1, Oxsr1, P2rx1, P2rx4, P2ry1, P2ry12, P2ry13, Pabpc1, Pacs2, Padi2, Palmd,
Paqr4, Park7, Parp6, Pbxip1, Pcdh18, Pde2a, Pde6d, Pdia3, Pdia4, Pdia6, Pdpn, Pdxdc1, Pdzd11, Pea15a, Pef1, Pepd, Perp, Pes1, Pet100, Pex6, Pfkl, Pfn1, Pgm5, Pgpep1, Phactr3,
Phb1, Phgdh, Phkb, Phldb1, Phldb2, Phlpp1, Pianp, Pick1, Pigb, Pigq, Pigs, Pik3r5, Pip4k2a, Pkig, Pknox2, Pkp4, Pla2g15, Pla2g4a, Pla2g7, Plau, Plcb2, Plcl2, Pld4, Plekhb1, Plekhj1,
Plin2, Plk5, Pllp, Plod1, Plp1, Plpp3, Plpp4, Pltp, Plxnb1, Plxnb3, Pmm1, Pmpcb, Pnp, Podxl, Pofut2, Polr2l, Polr3h, Pomp, Pomt1, Ppa1, Ppdpf, Ppid, Ppie, Ppp1r11, Ppp1r14a,
Ppp1r16a, Ppp1r37, Ppp2r5a, Ppt2, Prdx2, Prelid1, Prex1, Prmt1, Prr18, Prrt1, Prss53, Cap1, Psmd10, Psme2, Psme3ip1, Psmg2, Ptges3, Ptn, Ptpmt1, Ptpn13, Ptpra, Ptrh1, Puf60, Pum3, Pmp22,
Pycr3, Qdpr, Rab11b, Rab15, Rab1b, Rab29, Rab3il1, Rab5c, Rab7b, Rab8a, Rabl6, Rad23a, Raly, Ramp1, Rangap1, Rap1a, Rasa3, Rasgrp3, Rasl10b, Rassf2, Raver1, Rbm14, Rbm28, Rbm45, Rbm6,
Rcn1, Rdh5, Rdm1, Reep2, Reep5, Reep6, Retreg2, Rex1bd, Rexo2, Rexo4, Rfc2, Rftn2, Rfx4, Rgs10, Rgs4, Rgs5, Rhoa, Rhobtb2, Rhoc, Rhog, Rhoq, Ric8b, Rida, Rilpl1, Riox2,
Rit2, Rmdn3, Rmnd1, Rnase4, Rnaseh2c, Rnf10, Rnf122, Zfp36, Rnf187, Rnf32, Rnf7, Rngtt, Rnpep, Rpe, Rpl28, Rpl38, Rplp1, Rpn1, Rps6kc1, Rpsa, Rpusd1, Rrbp1, Rrp36, Rsu1, Rtl6,
Rubcn, Ruvbl1, Rxrg, S100a1, S100a13, S100a16, S100b, S1pr1, S1pr3, S1pr5, Sae1, Samd1, Samd4, Scarb1, Scn2b, Scyl1, Sdhc, Sdr39u1, Sec11c, Selenok, Selplg, Sem1, Sema4d, Sema4f, Sema6a,
Senp3, Senp8, Serf2, Serpine2, Serpinh1, Aig1, Sfxn5, Sh2b1, Sh3glb1, Sh3tc2, Shisa9, Shroom2, Sipa1, Slain1, Slc12a5, Slc13a3, Slc18a3, Slc18b1, Rfc1, Slc1a4, Slc22a8, Slc25a1, Slc25a23, Slc25a39, Slc2a5,
Slc30a10, Slc30a6, Slc35d3, Slc38a10, Slc38a3, Slc38a5, Slc39a3, Slc40a1, Slc46a1, Slc6a9, Slc7a10, Slc7a11, Slc8a3, Slc9d1, Slco1c1, Slco2b1, Smap2, Smarca4, Smc1a, Smco3, Smdt1, Smim10l1, Smim20, Smim45, Sms,
Snapc2, Snapc5, Snd1, Snrpa, Snrpd2, Snx14, Snx25, Snx3, Sod1, Sod3, Sorl1, Sox10, Sp100, Sp7, Specc1, Spice1, Spidr, Sptbn1, Sqor, Srbd1, Srebf2, Srm, Srpra, Srprb, Srsf9,
Ss18, Sst, St3gal2, St3gal4, Stab1, Stard10, Stard4, Stat1, Steap3, Sting1, Stk16, Stk32a, Stmp1, Stn1, Stx4a, Stx6, Stxbp4, Suclg1, Suds3, Supt3, Sv2c, Swi5, Syngr3, Syt11, Syt9,
Szrd1, Tacr1, Taf15, Taf4, Taf6, Taldo1, Tardbp, Tars2, Tars3, Tbc1d9b, Tbck, Tbxas1, Tceal3, Tcn2, Tek, Ten1, Tent5c, Tex2, Tex264, Tgfb1, Tgfbrap1, Thoc5, Thsd4, Tie1, Timcc,
Timm13, Timmdc1, Tiprl, Tkt, Tle5, Tln2, Tm9sf4, Tma7, Tmbim1, Tmbim6, Tmcc2, Tmco1, Tmeff2, Tmem101, Tmem107, Tmem109, Tmem119, Tmem121, Tmem143, Tmem176b, Tmem183a, Tmem185a, Tmem201, Tmem205, Tmem222,
Tmem229a, Tmem250, Tmem258, Tmem271rt, Tmem276, Tmem278, Tmem47, Tmem50b, Tmem51, Tmem53, Tmem63a, Tmem80, Tmem98, Tnfaip8l1, Tomm22, Tomm34, Tomm40l, Tomm6, Tomm7, Tpbgl, Tpm4, Tpp1, Tppp, Tprkb, Trappc11,
Trappc13, Trem2, Trh, Tril, Trim17, Trim8, Trmt112, Trp53inp2, Tsen34, Tsga10, Tspan12, Tspan14, Tspan15, Tspan31, Tspan7, Tst, Ttc27, Tubb4a, Tubd1, Tufm, Txn2, Txndc17, Txnl4a, Tyrobp, U2af1l4,
U2af2, Uba7, Ubald1, Ube2b, Ube2r2, Ubl4a, Ubl5, Ubtd1, Ubtf, Ubxn6, Uchl1, Uggt1, Ugp2, Ugt8a, Unc13a, Unc5b, Unc93b1, Upk1b, Uqcc2, Uqcr11, Uqcrh, Urm1, Usp15, Usp21, Usp28,
Usp33, Utrn, Vasp, Vcam1, Vegfb, Vhl, Vkorc1, Vps28, Vps35l, Vps45, Vps52, Vsir, Vta1, Vti1a, Vti1b, Vtn, Vwa1, Wars1, Wbp1, Wdr48, Wdr83os, Wdtc1, Wnk1, Wnt2, Wscd1,
Wwc1, Ydjc, Yipf1, Yipf3, Ypel1, Ypel3, Ywhab, Ywhae, Ywhaq, Zbtb40, Zc3h7b, Zdhhc14, Zdhhc18, Zdhhc2, Zer1, Zfand6, Zfp3, Zfp575, Zfp706, Zfr2, Znhit1, Zswim9
